Organism: Homo sapiens
Source: Harmonizome dataset Tahoe Therapeutics Tahoe 100M Perturbation Atlas
Set type: drug perturbation
Association: gene-drug perturbation associations by differential expression of gene following drug perturbation
Measurement: gene expression by RNA-seq

Increased expression (100):
- AKAP12 (A-kinase anchoring protein 12)
- CRIM1 (cysteine rich transmembrane BMP regulator 1)
- AHNAK (AHNAK nucleoprotein)
- VIM (vimentin)
- PITPNC1 (phosphatidylinositol transfer protein cytoplasmic 1)
- PHLDB2 (pleckstrin homology like domain family B member 2)
- KLF6 (KLF transcription factor 6)
- DYNC1H1 (dynein cytoplasmic 1 heavy chain 1)
- GPRC5A (G protein-coupled receptor class C group 5 member A)
- DCBLD2 (discoidin, CUB and LCCL domain containing 2)
- BASP1 (brain abundant membrane attached signal protein 1)
- CEMIP (cell migration inducing hyaluronidase 1)
- ITGA2 (integrin subunit alpha 2)
- RPS3 (ribosomal protein S3)
- PPP1R15A (protein phosphatase 1 regulatory subunit 15A)
- FAM107B (family with sequence similarity 107 member B)
- RPS19 (ribosomal protein S19)
- RPS6 (ribosomal protein S6)
- HIVEP2 (HIVEP zinc finger 2)
- USP47 (ubiquitin specific peptidase 47)
- TMSB10 (thymosin beta 10)
- RND3 (Rho family GTPase 3)
- HNRNPH1 (heterogeneous nuclear ribonucleoprotein H1)
- AHNAK2 (AHNAK nucleoprotein 2)
- PLOD2 (procollagen-lysine,2-oxoglutarate 5-dioxygenase 2)
- HSPA5 (heat shock protein family A (Hsp70) member 5)
- EIF3A (eukaryotic translation initiation factor 3 subunit A)
- SMURF2 (SMAD specific E3 ubiquitin protein ligase 2)
- CD55 (CD55 molecule (Cromer blood group))
- ABL2 (ABL proto-oncogene 2, non-receptor tyrosine kinase)
- LAMC2 (laminin subunit gamma 2)
- EZR (ezrin)
- FMNL2 (formin like 2)
- MYH9 (myosin heavy chain 9)
- GOLGB1 (golgin B1)
- HNRNPA2B1 (heterogeneous nuclear ribonucleoprotein A2/B1)
- PALM2AKAP2 (PALM2 and AKAP2 fusion)
- ACTN4 (actinin alpha 4)
- BMP6 (bone morphogenetic protein 6)
- TOP1 (DNA topoisomerase I)
- BDP1 (BDP1 general transcription factor IIIB subunit)
- TBC1D8 (TBC1 domain family member 8)
- SRGAP1 (SLIT-ROBO Rho GTPase activating protein 1)
- RPL35A (ribosomal protein L35a)
- MT1X (metallothionein 1X)
- AKAP13 (A-kinase anchoring protein 13)
- ERRFI1 (ERBB receptor feedback inhibitor 1)
- KANK1 (KN motif and ankyrin repeat domains 1)
- RAB1A (RAB1A, member RAS oncogene family)
- LMO7 (LIM domain 7)
- RPL13A (ribosomal protein L13a)
- CDC42BPB (CDC42 binding protein kinase beta)
- TM4SF1 (transmembrane 4 L six family member 1)
- RPL26 (ribosomal protein L26)
- CAVIN1 (caveolae associated protein 1)
- RPS27A (ribosomal protein S27a)
- LAMB3 (laminin subunit beta 3)
- MAP4K4 (mitogen-activated protein kinase kinase kinase kinase 4)
- UBASH3B (ubiquitin associated and SH3 domain containing B)
- EIF4A2 (eukaryotic translation initiation factor 4A2)
- DUSP16 (dual specificity phosphatase 16)
- PTMA (prothymosin alpha)
- DOCK4 (dedicator of cytokinesis 4)
- KLF5 (KLF transcription factor 5)
- STC1 (stanniocalcin 1)
- UACA (uveal autoantigen with coiled-coil domains and ankyrin repeats)
- RPS4X (ribosomal protein S4 X-linked)
- H1-0 (H1.0 linker histone)
- DSCAM (DS cell adhesion molecule)
- ETS1 (ETS proto-oncogene 1, transcription factor)
- SERINC1 (serine incorporator 1)
- SPSB1 (splA/ryanodine receptor domain and SOCS box containing 1)
- RFFL (ring finger and FYVE like domain containing E3 ubiquitin protein ligase)
- DDX5 (DEAD-box helicase 5)
- TMED9 (transmembrane p24 trafficking protein 9)
- MARCKS (myristoylated alanine rich protein kinase C substrate)
- BZW1 (basic leucine zipper and W2 domains 1)
- YBX3 (Y-box binding protein 3)
- LMNA (lamin A/C)
- EIF4G2 (eukaryotic translation initiation factor 4 gamma 2)
- ARHGEF10 (Rho guanine nucleotide exchange factor 10)
- PSME4 (proteasome activator subunit 4)
- BRD4 (bromodomain containing 4)
- BHLHE40 (basic helix-loop-helix family member e40)
- PRRC2C (proline rich coiled-coil 2C)
- EIF3E (eukaryotic translation initiation factor 3 subunit E)
- RACK1 (receptor for activated C kinase 1)
- RPS21 (ribosomal protein S21)
- HMGA2 (high mobility group AT-hook 2)
- GRB10 (growth factor receptor bound protein 10)
- OGA (O-GlcNAcase)
- TFPI (tissue factor pathway inhibitor)
- PTPRF (protein tyrosine phosphatase receptor type F)
- RASA2 (RAS p21 protein activator 2)
- TNFAIP8 (TNF alpha induced protein 8)
- CALM1 (calmodulin 1)
- RRBP1 (ribosome binding protein 1)
- HNRNPK (heterogeneous nuclear ribonucleoprotein K)
- CXCL8 (C-X-C motif chemokine ligand 8)
- ELL2 (elongation factor for RNA polymerase II 2)

Decreased expression (100):
- SERPINE1 (serpin family E member 1)
- PDE4D (phosphodiesterase 4D)
- GAPDH (glyceraldehyde-3-phosphate dehydrogenase)
- PDE10A (phosphodiesterase 10A)
- PKM (pyruvate kinase M1/2)
- ARHGAP26 (Rho GTPase activating protein 26)
- CA12 (carbonic anhydrase 12)
- NDRG1 (N-myc downstream regulated 1)
- FTH1 (ferritin heavy chain 1)
- TXNRD1 (thioredoxin reductase 1)
- ITGB1 (integrin subunit beta 1)
- CYP24A1 (cytochrome P450 family 24 subfamily A member 1)
- IGFBP3 (insulin like growth factor binding protein 3)
- AUTS2 (activator of transcription and developmental regulator AUTS2)
- ZBTB20 (zinc finger and BTB domain containing 20)
- FTL (ferritin light chain)
- DDX60L (DExD/H-box 60 like)
- PABPC1 (poly(A) binding protein cytoplasmic 1)
- EHBP1 (EH domain binding protein 1)
- FNDC3B (fibronectin type III domain containing 3B)
- PTPRJ (protein tyrosine phosphatase receptor type J)
- IMMP2L (inner mitochondrial membrane peptidase subunit 2)
- SOD2 (superoxide dismutase 2)
- TPM1 (tropomyosin 1)
- TNS3 (tensin 3)
- AKR1C2 (aldo-keto reductase family 1 member C2)
- SBF2 (SET binding factor 2)
- HMGA1 (high mobility group AT-hook 1)
- PAPPA (pappalysin 1)
- TOP2A (DNA topoisomerase II alpha)
- ALDH1A1 (aldehyde dehydrogenase 1 family member A1)
- RNF213 (ring finger protein 213)
- ERO1A (endoplasmic reticulum oxidoreductase 1 alpha)
- SLC35F3 (solute carrier family 35 member F3)
- POTEF (POTE ankyrin domain family member F)
- GBE1 (1,4-alpha-glucan branching enzyme 1)
- PTBP3 (polypyrimidine tract binding protein 3)
- GPC6 (glypican 6)
- VCL (vinculin)
- NAMPT (nicotinamide phosphoribosyltransferase)
- NRG1 (neuregulin 1)
- USP3 (ubiquitin specific peptidase 3)
- SPAG9 (sperm associated antigen 9)
- MYADM (myeloid associated differentiation marker)
- PNPT1 (polyribonucleotide nucleotidyltransferase 1)
- ATG7 (autophagy related 7)
- ANXA4 (annexin A4)
- EEF2 (eukaryotic translation elongation factor 2)
- KCTD9 (potassium channel tetramerization domain containing 9)
- RPS2 (ribosomal protein S2)
- PHLDA1 (pleckstrin homology like domain family A member 1)
- RIN2 (Ras and Rab interactor 2)
- PCSK5 (proprotein convertase subtilisin/kexin type 5)
- PTPRM (protein tyrosine phosphatase receptor type M)
- EREG (epiregulin)
- IGFBP4 (insulin like growth factor binding protein 4)
- AKR1B1 (aldo-keto reductase family 1 member B)
- MUC5AC (mucin 5AC, oligomeric mucus/gel-forming)
- SMAD3 (SMAD family member 3)
- TKT (transketolase)
- DSTN (destrin, actin depolymerizing factor)
- ASPH (aspartate beta-hydroxylase)
- LPP (LIM domain containing preferred translocation partner in lipoma)
- TBC1D5 (TBC1 domain family member 5)
- STAT1 (signal transducer and activator of transcription 1)
- MAP1B (microtubule associated protein 1B)
- MKLN1 (muskelin 1)
- PLSCR1 (phospholipid scramblase 1)
- NCOA7 (nuclear receptor coactivator 7)
- NRP1 (neuropilin 1)
- RAD51B (RAD51 paralog B)
- USP34 (ubiquitin specific peptidase 34)
- BIRC6 (baculoviral IAP repeat containing 6)
- SLC41A2 (solute carrier family 41 member 2)
- ABCC3 (ATP binding cassette subfamily C member 3)
- TTC28 (tetratricopeptide repeat domain 28)
- BABAM2 (BRISC and BRCA1 A complex member 2)
- P4HB (prolyl 4-hydroxylase subunit beta)
- PDE4B (phosphodiesterase 4B)
- PTK2 (protein tyrosine kinase 2)
- ZNF207 (zinc finger protein 207)
- AGAP1 (ArfGAP with GTPase domain, ankyrin repeat and PH domain 1)
- PCED1B (PC-esterase domain containing 1B)
- FA2H (fatty acid 2-hydroxylase)
- SLC25A37 (solute carrier family 25 member 37)
- ZCCHC7 (zinc finger CCHC-type containing 7)
- GOLGA4 (golgin A4)
- CSGALNACT1 (chondroitin sulfate N-acetylgalactosaminyltransferase 1)
- ZNF609 (zinc finger protein 609)
- NUP58 (nucleoporin 58)
- KIRREL3 (kirre like nephrin family adhesion molecule 3)
- PFN1 (profilin 1)
- TGFBI (transforming growth factor beta induced)
- TRIM25 (tripartite motif containing 25)
- LAMA5 (laminin subunit alpha 5)
- EXT1 (exostosin glycosyltransferase 1)
- EFNA5 (ephrin A5)
- MYO1B (myosin IB)
- SLC7A5 (solute carrier family 7 member 5)
- ACTR2 (actin related protein 2)

Set: Goserelin (acetate)_A549
Goserelin (acetate) perturbation in A549 cell line (Tahoe Therapeutics)
